MAP2K6 knockdown 96h HT29
Homo sapiens, Enrichr library L1000 Kinase and GPCR Perturbations

Set type: genes differentially expressed after knockdown, knockout, mutation or overexpression of the named gene
Resource: https://clue.io/

Up-regulated or higher (300):
ADAM22, ADAMTSL2, ADIPOR1, AIPL1, AKAP1, AKAP11, ANKH, ANKRD40, ARF1, ARHGEF10L, ARL2BP, ASB13, ASIC3, ATN1, ATP1B4, ATP5F1C, ATXN2L, ATXN8OS, AVPR1A, B2M, BACH2, BBOF1, BBS9, BFAR, BICC1,
BPNT2, BTG3, BTRC, CACNG5, CAMK1G, CARS1, CASQ2, CAVIN1, CCL25, CD9, CDHR5, CDK8, CDKL5, CEP104, CEP41, CFAP46, CHN2, CHST5, CHTOP, CIAO1, CNN1, CNR2, COL19A1, COL4A1, COLEC10,
COLQ, CSNK1G3, CSRP2, CYB5R2, CYP2U1, CYREN, DDX31, DIRAS2, DLX4, DNPEP, DOP1A, DRC3, DSTN, DSTYK, DUSP1, DYRK4, EAPP, EFNA2, EIF3M, ELAC1, ELOA2, EMILIN2, EMSY, ENDOU, ETS1,
EXOC7, EXT2, F2RL2, FAAP24, FANCE, FARP1, FGF20, FGF22, FGF9, FIG4, FOSL1, FOXD3, FRMPD4, FSTL3, GABRA6, GALR2, GNA11, GNAT2, GNB5, GPR132, GPR6, GRIK3, GUCY2D, H2BC15, H3C12,
H4C8, H6PD, HDAC9, HDLBP, HEYL, HLA-C, HOXA3, HPX, HSPBAP1, HTR2C, HTR4, HTR7P1, IDH3A, IGSF1, IGSF3, IL10RB, IL23A, INSL5, ITGA5, ITIH4, JHY, KCNJ10, KCNK2, KIAA0040, KIR2DS4,
KL, KLHL12, KPNA6, KRT34, LAMA3, LATS1, LGALS13, LGMN, LILRA5, LILRP2, LINC00588, LINC00652, LOC100093698, LOC100506162, LOC100507164, LOC257152, LOC57399, LRP6, LRRC3, MAP2K5, MAS1, MBTD1, MC5R, MCPH1, MDFIC,
MEAK7, MED17, METTL25B, MID1IP1, MINDY2, MINK1, MIR600HG, MMRN2, MPIG6B, MRPS12, MS4A2, MTAP, MTNR1A, MTRF1L, MTSS2, MUSK, MVP, MXRA8, MYC, NCF4, NDST1, NDUFAF4, NEMF, NEO1, NEU3,
NOL3, NPVF, NR2C2, NUDT7, OGFRL1, OLIG2, OR10H2, OR11A1, OR12D3, PAF1, PARVB, PCDHGA1, PCDHGC3, PCSK5, PGAP6, PHC1, PI4K2A, PITPNB, PIWIL2, PKD1, PLCB1, PMFBP1, PNPLA4, PNPO, POLM,
PON1, PPP1R37, PRKCE, PRMT2, PRMT5, PSG7, PSKH1, PSMA2, PSMC2, PSMD12, PSMD7, PYGO1, QTGAL, RAB36, RAB6B, RALGDS, RASSF2, RBM12B, RBM12B-AS1, RBM3, RECQL5, RFX1, RGS7, RING1, RNASET2,
RNF13, RNF220, RPGRIP1L, RPL4, RPS6KA6, RREB1, RRP9, SCUBE3, SEC14L3, SERPINB10, SETDB1, SIGLEC6, SIK2, SLC12A5, SLC19A4P, SLC1A7, SLC24A3, SLC26A10P, SLC29A3, SLC2A9, SLC35A5, SLC38A10, SLC4A3, SNRPN, SNX27,
SOX2, SPATA31F2P, SPATA6L, SPIDR, SPON1, SPRED2, SSBP3, STAB1, STX4, STXBP6, TACR1, TASP1, TBC1D2B, TBC1D5, TBX1, TGOLN2, TMCC2, TOM1, TOX4, TRHR, TRIM46, TRPC7, TSR3, TTC13, TTC21B,
UBFD1, UBR2, UFM1, ULK1, UNC13A, UNC45A, UTP6, VGLL3, VPS13C, VPS8, WIZ, WRN, XRCC2, YKT6, ZKSCAN3, ZNF132, ZNF224, ZNF235, ZNF391, ZNF430, ZNF492, ZNF638, ZSCAN18, ZSCAN5A, ZZZ3

Down-regulated or lower (300):
HMGN2 FKBP6 PSMD9 POGLUT1 RND3 EBP CAPZA1 PRR3 REV3L MAPKAPK3 PMS2P3 ETAA1 DCBLD2 RITA1 ADNP CD69 GPR153 EIF1B BCL2 RCHY1 ATF7IP SCMH1 PLS1 LAMB2 SCNN1G
DPY19L1 GPR18 CD40LG LGALS9 CSTF1 KMO NCKAP1L LRCH1 TRMT112 KRT83 TPCN1 TTC9 PARP1 GSTCD PBX2 SF3B3 KDSR CNIH4 CIRBP TUBD1 CENPC HECW1 PROS1 HAUS7 TAPBP
KRT37 LRRC14 WRNIP1 SNCB TYW1 CACNA2D1 TXNRD2 SVEP1 STAT5B GMEB2 SCAMP1 MED31 SRRT RAX PTGES KIF5C HOXC5 MRPS2 LYL1 WNT8B WDR33 DGUOK SLC75A1 CAND1 ZNF764
TRIM33 PALB2 SCTR CRHR2 DEK MTO1 CYP26B1 UTP3 PPY2P FOXA2 SNTA1 ADCYAP1 ZNF839 MTERF1 HOXC11 USP46 ITGAE EBNA1BP2 FDFT1 DGKQ CRMP1 RND1 ADCY8 ORC4 SH3BP1
EIF1AY HLA-DRB6 CYLD RETN CLCC1 HEBP1 IL33 TLE1 LOC441601 SPG11 SPOCK2 PBRM1 ABCG4 ATOSB PRPF18 GCA MACF1 RUFY3 RPL9 ALG6 MUC8 MTARC1 HNF1A NGF GLP2R
CAMK1 G3BP2 NPAS2 E2F1 CLCN3 IFNA6 PRDM16 TBPL1 ADAM20 TMEM147 SPAG5 SLC19A3 PARP4 NCKAP1 FAM13B NPFF ELF1 TWNK CDK19 NUP93 SEMA4F MINDY1 DCPH1 SERPINA10 MUC6
USO1 JARID2 IGLV4-60 SOX4 SS18L2 WNT7A EHMT2 ZNF248 TCP11 PUS7 ADAMTS7 ETFB CHD7 SARS2 XRCC5 DLX6 TMT1A SCN1B FHL5 ZWINT CLDN4 DDX23 ACSL1 HMGB3 CORO7
SSTR3 MIA2 CPNE7 VAMP4 IL3RA RPL7A ANK1 IQSEC2 OR52A1 FAM89B BZW2 CAND2 SOBP PHF20 BLTP1 RBM17 CLCN1 ATP8A1 ITPK1 DEAF1 PKLR CKS2 DNAJC16 LAMTOR2 PGK2
FAAH GCC2 NADK REST RPL41 NPHP4 CPNE6 SPN PEX6 KRT3 UIMC1 PIK3R2 RHBG MYLK3 POLR2B CINP ARNT DDAH1 ECHDC3 GRIN2C ATF5 CEP152 AGL DFFB NELL1
RAF1 SYNE2 ZGPAT TRAFD1 VSX1 LIN7A RMI1 POM121L9P ESPN TMEM184B RPL13P5 KIAA1661 HAND2 HCN2 ASF1B ZDHHC17 SPIN1 ASMT ZMYND11 TUBG1 GPAA1 SRSF3 CDC7 USP1 AREL1
PRELP CD3E NSL1 PLA2G5 NCF1C CHRNA4 NCOA6 ZMPSTE24 RAD54B DNAJC13 PTPRN ZNF212 ERBB3 EPS15 GEMIN6 NPC2 S1PR2 ATP6AP2 CHRNA10 SCLY PRKAR1B EBF2 PIP4K2C DVL2 ALS2CL
TMEM151B ACTR6 TAF9 BCOR BAIAP3 MCUR1 MSL3 SYN1 TMEM106C ELOVL5 IFI44L ACTB NCOR2 PRCP TBL1Y RRP1B CPLX2 DMAC2L JUNB SLC11A2 TMEM183A TXLNA GFOD2 SNRNP25 CHAF1B
